Set: Expression In The Heart Of Mbnl1 KO Myotonic Dystrophy Mice GSE39911
Species: Homo sapiens
Database: Enrichr library HDSigDB Human 2021
Study: GSE39911
Set type: gene signatures collected for Huntington's disease research
Resource: https://www.hdinhd.org/

Genes (292):
ACACA, ACOT7, ACTA1, ADAM5, ADD2, AGBL4, AKAP12, AMY1A, AMY1B, AMY1C, AMY2A, AMY2B, ANKIB1, ANKRD16, ANKRD23, ANO5, APPL2, ARHGAP36, ARMC7, ASGR2, ASTN2, ATXN7L2, AUTS2, AVIL, BARX2,
BCL6, BCORL1, BMPR1B, BRPF3, CABCOCO1, CACNB1, CALCA, CAPN15, CASQ1, CC2D1B, CCDC14, CCL25, CCNI, CCNO, CD226, CD46, CDAN1, CDH10, CDK16, CHRNB1, CIART, CLCN1, CLCN6, CLEC18A, CLEC18B,
CLEC18C, CLSTN2, CNOT12, CNST, CNTLN, CNTNAP1, COL11A2, COL12A1, COL4A2, COQ8A, CORO2A, CORO6, CRY1, CTR9, CYFIP1, DBP, DHDH, DISP2, DLK1, DLX1, DNASE1, DSTN, DTNA, DUSP26, EFR3B,
EPB41L2, ERLEC1, ERRFI1, ESPN, ESYT1, EXD1, FAM193B, FASN, FBXO45, FRMD6, GABRE, GAD1, GANC, GATM, GCK, GOLGA4, GOLGA7B, GPD2, GPR17, GPRASP1, GPRIN3, GSG1, GYS2, GZMB, GZMH,
HEATR6, HMMR, HOXA1, HOXD9, HPCA, HSPA12A, ICA1L, IGFBP5, ITSN2, JPH4, KCNA2, KCNA4, KCNK4, KCNK7, KCNV2, KCTD15, KHNYN, KIAA1217, KIF3C, KLHL7, KSR1, LMTK1, LRRC24, LTA4H, MAFA,
MANBA, MAP1B, MAP2, MAP3K7, MAPK15, MAPT, MBNL1, MDN1, MECR, MINK1, MLXIPL, MMEL1, MMP16, MMP9, MPZ, MRTFA, MYBPC2, MYH10, MYH14, MYH9, MYO10, MYO18A, MYOZ1, NACC2, NCKAP1,
NEFL, NKTR, NREP, NRP2, NRXN1, NUAK1, NUMA1, OAS3, ODAD4, OPCML, OPN3, OTUD7B, PANX2, PARP8, PCDH15, PCDHGA1, PCDHGA10, PCDHGA11, PCDHGA12, PCDHGA3, PCDHGA4, PCDHGA7, PCDHGA8, PCDHGA9, PCDHGB1,
PCDHGB5, PCDHGB7, PCDHGB8P, PCDHGC4, PCDHGC5, PCK1, PCP2, PDE1B, PDE3B, PDZK1IP1, PILRB, PLCXD3, PLEC, PLPPR4, PLXND1, POU6F1, PPEF1, PPIP5K1, PPP1R27, PPP2R1B, PRELP, PREPL, PRKAB2, PRKCG, PRKG2,
PTGDS, RAB36, REC8, REST, RGS17, RMC1, RNF152, RPL34, RPS3A, RUBCN, RXFP1, SCARF2, SCN1B, SCN4B, SCUBE3, SEC61A2, SELENBP1, SEMA3A, SEPTIN11, SERPINB2, SERPIND1, SFI1, SFRP2, SH2B2, SH3PXD2A,
SIK1, SLC12A6, SLC12A9, SLC22A14, SLC25A37, SLC25A42, SLC30A10, SLC35E2A, SLC35E2B, SLC38A5, SLC3A1, SLC46A2, SLC46A3, SLC9A2, SLC9A3, SLC9A4, SLIT1, SMTNL1, SMYD5, SNX32, SOWAHA, SOX30, SPRR1A, SPRR1B, SRGAP2,
SSR1, STAB2, SUN2, SYNE2, SYNRG, TBX20, TDO2, TEP1, TLN1, TMEM268, TMEM45B, TNIP1, TNNT3, TNPO2, TNS3, TOGARAM2, TP53BP1, TRAF3, TRAPPC14, TRPM3, TTC22, UBTD2, UCHL5, UGGT2, UTP25,
VSNL1, VWC2, WHAMM, WNT16, XPO6, ZBTB4, ZC3H18, ZDHHC24, ZFHX4, ZNF174, ZNF189, ZNF354A, ZNF354B, ZNF408, ZNF503, ZNF579, ZNF692
